Gene list: CPC016 HT29 6H-malonoben-10.0
Species: Homo sapiens
Database: Enrichr library LINCS L1000 Chem Pert
Set type: genes differentially expressed after treatment with a drug or compound
Resource: https://clue.io/

Up-regulated or higher (56):
NOTCH1 NRG1 JUN MNAT1 ADH5 CA14 CPED1 APOE FERRY3 CBLL1 RHOV HDAC6 GYS1 PCDH7 CACNA1D CD33 ATP11A SYK CARMIL1 BTBD2 PRKAG2 MVB12B OR2B2 GREM2 IL4R
GRID2 SMC1A RRP8 ATP6V1C1 TRIM13 COL8A2 HSD17B11 SNCA DCAF10 DRD2 EP400 CCL25 MAIP1 FZD7 ASPHD1 CDHR1 SORBS3 RBM15B EI24 DYNC2LI1 HNF4A FBXL12 COPS7B ASRGL1 FOXI1
NOS3 C5 ADCY2 CEP76 TCERG1 JPT2

Down-regulated or lower (32):
ADRA1A APLNR APLP1 ARMH3 ARSD ATP5MJ AURKA BBLN CD68 CD84 CHD3 COL18A1 COPB2 CTNNA1 CYP1A1 CYP2E1 DDR1 DSP EED ELK4 ENOPH1 FAM182B FOXG1 GNPAT GYG2
IDH1 IL16 NPR2 NR0B1 NR0B2 NRG1 PRPF18
